Organism: Mus musculus
Source: Enrichr library Gene Perturbations from GEO
Set type: genes differentially expressed after knockdown, knockout, mutation or overexpression of the named gene
Resource: http://www.ncbi.nlm.nih.gov/geo/

Up-regulated or higher (278):
2310061I04Rik Abcg2 Acacb Acadl Acadvl Ache Acsl1 Acta1 Actc1 Actn2 Adh1 Akap1 Aldoa Ankrd1 Ankrd2 Aplp2 Aqp1 Aqp4 Asb11 Atp1a2 Atp1b1 Atp1b2 Atp1b4 Atp2a1 Atp5f1b
Atp5f1d Atp5mc1 Atp5mc3 Atp5mf Atp5mj Atp5pb Atp5pd Atp5pf Atp5po B2m Ca14 Ca3 Camk2g Cav1 Cavin2 Cd74 Cd93 Cfl2 Chchd10 Cisd1 Ckmt2 Clptm1 Cmbl Col3a1 Col4a1
Col4a2 Col6a3 Cops3 Coq8a Coro6 Cox4i1 Cox5a Cox6a1 Cox6b1 Cox6c Cox7a1 Cox7a2 Cox8a Cox8b Coxfa4 Crip2 Cryab Csrp3 Ctnnb1 Cxcl12 Cyc1 Dbndd2 Dcakd Ddx3x Dlat
Dlst Dnaja4 Dvl1 Eci1 Egln3 Eif4g3 Erdr1x Ero1a Esam Fabp4 Fam162a Fh1 Fhl1 G0s2 Gapdh Gbe1 Ghitm Gm10221 Gm13430 Gng11 Got2 Gpd2 Gpi1 Gpx1 H2-Aa
H2-Eb1 Hacd1 Hba-a2 Hbb-b1 Hccs Hectd1 Higd2a Hk2 Hrc Hsp90ab1 Hspa1b Hspb1 Hspb8 Idh3a Ifi30 Ifngr1 Igfbp7 Iigp1 Immt Irs1 Itga7 Bri3 Jpt1 Kcnj8 Kdg4
Kdr Kif1b Klf10 Klhdc3 Ktn1 Laptm4a Larp4b Ldb3 Ldha Ldhb Tbx1 Lmcd1 Lpin1 Lum Ly6a Ly6c1 Map2k3 Mapkapk5 Marchf6 Mcl1 Mdh1 Mdh2 Micos13 Mid1ip1 Mif
Mknk2 Mlxip Mlxipl Mpdz Pfn2 Mpi Mustn1 Mybph Myh1 Myh2 Myl12a Myl2 Myl3 Myl9 Myo18a Myom1 Myom2 Myot Myoz2 Naca Nampt Ndufa1 Ndufa10 Ndufa11 Ndufa6
Ndufb11 Ndufs1 Ndufs7 Ndufv1 Nedd4 Nfkbia Nos1 Nr3c1 Nrap Nrp1 Nsun2 Ogdh Pdha1 Pdhb Pecam1 Pfkm Pgap4 Pgk1 Phlda3 Phyh Picalm Pkm Plin3 Plin4 Plpbp
Plpp1 Polr2k Ppp1r3c Pptc7 Prdx3 Prkar1a Psmd1 Psmd2 Psmd6 Retreg1 Rgs5 Rhob Rhoq Rnf115 Rpl39 S100a1 Cd36 Scn1b Sdha Sdhaf4 Sdhc Sdhd Septin7 Serinc1 Sh3bgr
Slc16a1 Slc25a11 Slc25a3 Slc25a5 Slc2a4 Slc37a4 Slc38a10 Slc38a2 Slc38a3 Slc47a1 Slco5a1 Snrk Sorbs1 Sox18 Sparcl1 Sptan1 Srgn Srsf5 Stbd1 Strn3 Sun2 Synpo2 Tcl1b3 Tecr Tgtp1
Thap4 Timp3 Timp4 Tmem131 Tmem70 Tmsb4x Tob1 Tpm4 Tpra1 Tspan13 Tspan7 Ttn Txnip Ubl4a Ubr3 Ucp3 Ufsp1 Ugp2 Uqcrb Uqcrc1 Uqcrc2 Uqcrfs1 Uqcrh Usp47 Vcl
Vegfa Wasf2 Xirp1

Down-regulated or lower (322):
Rps15 Cox14 Rab10 Pde4dip LOC630855 Dusp26 Rpl17-ps10 Cfd Gm5805 Anapc5 Skp1 Bckdk Map1lc3b Tmem109 Hibadh Slc40a1 Mgst1 Rbfox1 Rtn2 Fxyd1 Drap1 Jtb Bnip3 Ghr Acads
Mettl22 Me1 Cela2a Psmd8 H2ac18 Rpl27a Adss1 Gstm2 Acadm Rps7 Lrrc20 Plaat3 Rtn4 Ank1 Eepd1 Ufc1 Rpl4 Laptm4b Rps3 Fabp3 Eif3i Cpe Macrod1 Map1lc3a Ckm
Pkdcc Shisa2 Adipoq Rps17 Chchd2 Bltp2 Rps8 Park7 Ybx3 Atp5f1e Gm16409 Saraf Tmod4 Rpl35a H3f3a Rpl13a Gpt2 Cbfb Rps18-ps6 Rps14 S100a8 Pcca Rpl19 Cst3 Ndufb4
Tma7 Sqstm1 Rps3a1 Rps6-ps4 BC023105 Ube2d1 Tcap Oxct1 Got1 Rpl10 Usp2 Rps4x Mgst3 Pdzrn3 Entpd4 Pfkfb3 Rpl6 Rpsa Ubac1 Hspb2 Rps5 Rpl35 Eef1a2 Mylk2 Glul
H1f2 Cystm1 Nrep Odc1 Syngr2 Rps27l Pigp Gstp1 Rps2 Rpl14 Hdgf Rps27rt Rpl26 Retnla Atl2 Ndufc2 Chac1 Spryd7 Asb5 Col1a2 Alpk3 Tprg1l Rpl12 Gpx3 Pla2g7
Mcee Gm16374 Igfbp6 LOC100503721 Tpi1 Lgalsl Coa3 Tmcc2 Tpm2 Rpl10a E2f6 Fbxo32 Fth1 Gm10268 Selenop Rnf11 Cavin4 Trim54 Dcn Gyg1 Cyp27a1 Nr4a1 Timm23 Ubald2 Vdac1
Oaz1-ps Fitm1 Pdlim3 Fmod Bccip Rpl38 Igfbp5 Ptpmt1 Calm1 Mospd1 Prxl2b Adi1 Smarcd3 Dpt Lgals1 Tmem37 Rps23 Ech1 Rack1 Ndufa2 Ypel3 Mbnl1 Eef2 Rpl14-ps1 Gpcpd1
Ngp Vdac3 Serpinb6a Phpt1 Wnt4 S100a9 Pvalb Yipf7 Aldh6a1 Etfa Ctsl Cacna1s Gys1 Pfkfb1 St3gal5 Smpx Bex1 Myoz1 Ube2b Gm10709 Ppp1r14c Amd1 Cnbp Cox6a2 Thbs4
Sdhb Ryr1 Fmc1 Myh4 Eif1 Rpl3 Ndufa13 Gm12508 Amy2a4 LOC100048552 Rpl37a GM19558 DUSP13 S100a6 Tuba4a Ppp1r1a Gm6402 Rps11 Serping1 Rpl23a Tmem147 Banf1 Rpl17-ps9 Pebp1 Anapc13
Eif3f Rpl5 Rpl22l1 Bsg Zfand5 Bckdhb Gm13363 Psma2 Acyp2 Romo1 H4c3 Eef1g Rplp1 Sar1b Echs1 Slc25a20 Mrpl23 Gmpr Elob Rab12 Vps72 Rpl9 Tmod1 Asnsd1 Tnnt3
Phkb Adhfe1 Tnni2 Npc2 Pygm Idh3g Mpc1 Gatd3a Art1 Klf15 Cited2 Gpx4 Ifi27l2a H2bc13 Phka1 Idh2 Ddit4l Cmya5 Tcea3 Sgk1 Rpl36al Rpl36a Oaz1 Msrb1 Dcaf11 Stard7
Hikeshi Iscu Selenow Ndufb2 Chchd2l2 Rpl31-ps12 Gstm1 Pdcd5 Ndrg2 Aamdc Ccdc6 Neat1 Tpm1 Rnase4 Pink1 Wwp1 Creg1 Phkg1 Arl3 Rps29 Mpnd Acadsb Actn3 Snrpn Lpl
H2bc4 Plekhb1 Twf2 Rps26 Gm8225 Etfb Psme4 Prpf19 Oat Paip2b Ppp1r14b Atp6v1g1 Gstk1 Lbx1 Mlf1 Ramp1 Cd24a Srpra Cib2 Gsn Nek7

Set: Gys1 KO mouse GSE2198 sample 2457
Study: GSE2198
